Organism: Homo sapiens
Source: Enrichr library LINCS L1000 Chem Pert
Set type: genes differentially expressed after treatment with a drug or compound
Resource: https://clue.io/

Up-regulated or higher (49):
- ACTG2 (actin gamma 2, smooth muscle)
- AHNAK (AHNAK nucleoprotein)
- ARID5B (AT-rich interaction domain 5B)
- ATF3 (activating transcription factor 3)
- BASP1 (brain abundant membrane attached signal protein 1)
- CALD1 (caldesmon 1)
- CBLB (Cbl proto-oncogene B)
- CCNG2 (cyclin G2)
- CDKN1A (cyclin dependent kinase inhibitor 1A)
- CHIC2 (cysteine rich hydrophobic domain 2)
- CXCL8 (C-X-C motif chemokine ligand 8)
- DDIT3 (DNA damage inducible transcript 3)
- EFHD1 (EF-hand domain family member D1)
- EGFR (epidermal growth factor receptor)
- GABARAPL1 (GABA type A receptor associated protein like 1)
- GADD45A (growth arrest and DNA damage inducible alpha)
- GPM6B (glycoprotein M6B)
- HBP1 (HMG-box transcription factor 1)
- HMGCS2 (3-hydroxy-3-methylglutaryl-CoA synthase 2)
- HSPA6 (heat shock protein family A (Hsp70) member 6)
- ICAM1 (intercellular adhesion molecule 1)
- IER3 (immediate early response 3)
- IGF1R (insulin like growth factor 1 receptor)
- IGF2BP3 (insulin like growth factor 2 mRNA binding protein 3)
- IRF1 (interferon regulatory factor 1)
- ISG15 (ISG15 ubiquitin like modifier)
- KLF6 (KLF transcription factor 6)
- KLHL21 (kelch like family member 21)
- LAMA3 (laminin subunit alpha 3)
- LAMC2 (laminin subunit gamma 2)
- LITAF (lipopolysaccharide induced TNF factor)
- MAFF (MAF bZIP transcription factor F)
- NBPF10 (NBPF member 10)
- NEAT1 (nuclear paraspeckle assembly transcript 1)
- NUPR1 (nuclear protein 1, transcriptional regulator)
- PHF20 (PHD finger protein 20)
- PLAU (plasminogen activator, urokinase)
- PTGS2 (prostaglandin-endoperoxide synthase 2)
- RIOK3 (RIO kinase 3)
- SAT1 (spermidine/spermine N1-acetyltransferase 1)
- SATB1 (SATB homeobox 1)
- SOD2 (superoxide dismutase 2)
- STX1A (syntaxin 1A)
- TFPI2 (tissue factor pathway inhibitor 2)
- TJP2 (tight junction protein 2)
- TM4SF1 (transmembrane 4 L six family member 1)
- TREM1 (triggering receptor expressed on myeloid cells 1)
- TSC22D3 (TSC22 domain family member 3)
- TSPAN5 (tetraspanin 5)

Down-regulated or lower (43):
MSRB2, CCND1, LCN2, SNRPG, ME1, NME4, RPS11, AKR1C2, SCGB1D2, CFI, ODAM, SLC61A1, S100A9, FOLR1, RRS1, YTHDF1, STUB1, MAMLD1, KRT13, LTF, GNAS, LAPTM4B, SELL, THAP11, SELENBP1,
PPP1R3C, AKR1C3, S100A8, TSPAN13, DDIT4, ALDH3A1, SCGB2A1, TNNC1, GSTA1, FASTKD5, HSPA14, SPRR3, FABP6, CDC25A, SRSF2, CSTA, CD36, CXADR

Gene list: LJP006 HME1 3H-WYE-125132-0.37
